Set: LJP008 A549 24H-GSK-461364-10
Species: Homo sapiens
Database: Enrichr library LINCS L1000 Chem Pert
Set type: genes differentially expressed after treatment with a drug or compound
Resource: https://clue.io/

Up-regulated or higher (61):
ACAT2, ALDOC, ASAH1, CBLB, CCNG2, CPA3, CTSA, CTSD, CYP1B1, CYP51A1, DHCR24, DHCR7, DNAJB2, EBP, ELOVL6, ERG28, FADS1, FADS2, FDFT1, FDPS, FZD7, GM2A, GNPDA1, GPNMB, GRN,
GULP1, HACD1, HMGCR, HSD17B7, IDH1, IDI1, INSIG1, IRS2, KCNAB2, LAMA3, LDLR, LSS, MSMO1, MT1F, MT1G, MT1H, MT1HL1, MT1X, MT2A, NEU1, NFIL3, NPC1, NPC2, NSDHL, QPRT,
RAP1GAP, RBM47, RRAGD, SCD, SLC2A6, SLC6A8, SOAT1, SQLE, TSC22D3, VAT1, WIPI1

Down-regulated or lower (37):
GLIPR1, CCL2, PITX1, CRIP1, ID1, KRT7, GATM, COL3A1, PPIF, CDC45, SRSF7, SRGN, ODC1, EIF5A, RGS2, FOSL1, SERPINE1, WWTR1, ENC1, CDK1, ATF5, DHRS2, GBP1, TAGLN2, COL1A2,
KRT18, MCL1, AQP3, RANBP1, RRM2, MYCBP, LTF, KIF20A, CD200, NES, TEAD4, SOX9
